# CPC012 VCAP 6H-BRD-K56196992-10.0

Organism: Homo sapiens
Source: Enrichr library LINCS L1000 Chem Pert
Set type: genes differentially expressed after treatment with a drug or compound
Resource: https://clue.io/

Up-regulated or higher (35):
- CNOT8 (CCR4-NOT transcription complex subunit 8)
- DENR (density regulated re-initiation and release factor)
- DNAJB5 (DnaJ heat shock protein family (Hsp40) member B5)
- MELK (maternal embryonic leucine zipper kinase)
- AKR1A1 (aldo-keto reductase family 1 member A1)
- AURKA (aurora kinase A)
- HSPH1 (heat shock protein family H (Hsp110) member 1)
- CACYBP (calcyclin binding protein)
- EHMT1 (euchromatic histone lysine methyltransferase 1)
- CCL5 (C-C motif chemokine ligand 5)
- AKIRIN2-AS1
- DNAH3 (dynein axonemal heavy chain 3)
- ENPP1 (ectonucleotide pyrophosphatase/phosphodiesterase 1)
- CALM1 (calmodulin 1)
- CBFA2T2 (CBFA2/RUNX1 partner transcriptional co-repressor 2)
- CDC14B (cell division cycle 14B)
- ZNF148 (zinc finger protein 148)
- CGREF1 (cell growth regulator with EF-hand domain 1)
- KNG1 (kininogen 1)
- CIZ1 (CDKN1A interacting zinc finger protein 1)
- BATF (basic leucine zipper ATF-like transcription factor)
- C6orf47 (chromosome 6 open reading frame 47)
- BCL6 (BCL6 transcription repressor)
- ATP9A (ATPase phospholipid transporting 9A)
- ARL6IP4 (ARF like GTPase 6 interacting protein 4)
- NOTCH1 (notch receptor 1)
- NOP14-AS1 (NOP14 antisense RNA 1)
- CLTA (clathrin light chain A)
- KBTBD11 (kelch repeat and BTB domain containing 11)
- NAXD (NAD(P)HX dehydratase)
- CDC40 (cell division cycle 40)
- PIK3C3 (phosphatidylinositol 3-kinase catalytic subunit type 3)
- EDNRB (endothelin receptor type B)
- ABL1 (ABL proto-oncogene 1, non-receptor tyrosine kinase)
- NNT (nicotinamide nucleotide transhydrogenase)

Down-regulated or lower (21):
ABAT, MROH9, ECEL1, WSB2, AASS, WASHC3, CDK10, NRL, XK, NTRK2, AKR1B1, SMYD3, PTPRK, PKLR, CMAS, WNT7A, NRP1, AKR1C2, KDM4B, NR3C1, SFN
